Doxorubicin-3 mg/kg in Saline-Rat-Spleen-5d
Rattus norvegicus, Enrichr library DrugMatrix

Set type: genes differentially expressed in rat or human cells and tissues after a compound
Resource: https://ntp.niehs.nih.gov/drugmatrix/

Up-regulated or higher (283):
Abca8a, Abcc1, Abi3bp, Acaa2, Acta2, Adamtsl2, Adamtsl4, Adgre5, Adora3, Agrn, Alcam, Aldh3a2, Ankrd10, Apoe, Arhgdib, Arl8b, Armcx2, Atp1b1, Atp2b1, Atp5mc3, Atp6ap2, Atp6v1a, Atrnl1, B3GNT1, Bax,
Baz1b, Bin1, Bri3, Btbd1, Btf3, C1s, Cav1, Cavin3, Cbx6, Ccl5, Ccl6, Ccnd2, Cd5, Cd63, Cdc42, Cdk11bl1, Cdk19, Cdkn1a, Cebpd, Cfl1, Cinp, Clic2, Clic5, Clk4, Clp1,
Clu, Cnn3, Col2a1, Col4a1, Col6a1, Col6a3, Copb2, Cops9, Cotl1, Cp, Csrp1, Ctsf, Cxcl10, Cxcl11, Cxcl12, Cxcl9, Cxxc5, Dab2ip, Ddi2, Ddx6, Dennd2b, Dlc1, Dnpep, Dpp4, Dpp7,
Dusp3, Dync1i2, Dync1li2, Dyrk2, Ece1, Ehd2, Ei24, Eif5, Enc1, Enpp2, Entpd4, Entrep3, Ephx1, Ets1, Fads1, Fat1, Fbln5, Flna, Fos, Fundc1, Gask1b, Git2, Gja1, Glod5, Gmfg,
Gnb1, Gng8, Gpnmb, Gpr88, Gpx3, Gpx8, Gsta3, Gstp1, Gstt3, HIAT1, Hif1a, Hip1, Hnrnpk, Hnrnpm, Hspa8, Htra1, Id1, Id2, Id3, Igfbp3, Il1b, Il2rg, Il33, Il6st, Irf1,
Irf2bpl, Itm2c, Itpr3, Jak3, Kcnj8, Klf7, Pnp, Kmt5c, Laptm4b, Laptm5, Lat, Lck, Ldha, Lgals3, Lmcd1, LOC100125365, LOC100910973, LOC120101643, Lrg1, Lrp1, Lrp6, Ltbp4, Lypla2, Maf, Map4k3,
Marcksl1, Mfge8, Mgmt, Mgp, Mllt6, Mpnd, Mrfap1, Msl2, Mxd4, Myadm, Mycbp2, Myh9, Ncoa1, Nedd4, Nek7, Nfe2l2, Nfib, Nid2, Nisch, Nlgn2, Notch1, Npy, Nr2f2, Nrbp2, Nrep,
Nudt4, Osbpl9, Pacc1, Pan3, Paqr6, Pcdh19, Pcolce, Pdlim4, Per1, Pgam1, Pgm5, Phlda3, Phldb1, Pik3cd, Pitpnb, Pkdcc, Pkig, Plaat3, Plcg1, Plk2, Plod2, Plpp3, Pmp22, Ppfibp1, Ppp2cb,
Psma4, Psmb9, Ptn, Pts, Pttg1ip, Ramp2, Rarres2, Rassf5, Rbp1, Reck, Rere, Rnase4, Rpl23, Rpl32, Rps19, Rps3a, Rps8, Rtl8a, S100a16, S100a9, Scn7a, Sdcbp, Selenop, Septin4, Serbp1,
Serpinb9, Serping1, Sert1, Sf3b2, Shank3, Shisa5, Slc35b3, Slco2b1, Smap2, Smpd1, Snx33, Son, Sorbs2, Sparc, Sparcl1, Sptbn1, Srsf5, Stat3, Stk10, Stk38, Stt3b, Sulf2, Sult1a1, Tacr1, Tagln,
Tagln2, Tbc1d2b, Tceal9, Tcf7, Tgfbr1, Tgm2, Tgoln2, Thada, Timp2, Tjp1, Tmem176a, Tmem204, Tmem50a, Tmt1a, Tnfsf13, Tns1, Tpt1, Tsen34, Tspan3, Tst, Tuba1b, Txn1, Txnip, Ubl3, Vamp5,
Vdac2, Vegfa, Vim, Wipf1, Wsb2, Zeb1, Zfp36, Zfp36l1

Down-regulated or lower (317):
Uqcrh, Mpst, Mki67, Eif4e2, Spon2, Arap1, Helz2, Arhgap11a, Ptpa, Xpo7, Fth1, Tnf, Abcb10, Erp29, Septin5, Cycs, Abhd8, Hmox1, Ptcd3, Irf7, Gpcpd1, Il18, Hmgb2, Prelid1, Hdac1,
Lrba, Lyar, Bcas2, Haus4, Dhrs1, Clta, Capn15, Ninj1, Rpl12, Ctrl, Grn, Snx5, Sub1, Usp2, Creld2, Stradb, Map2k5, Eif2s1, Clps, LOC641523, Dut, Alox15, Ube2b, Tmem134, Racgap1,
Mybl2, Cmpk1, Sdf2l1, Pdcd6ip, Eef1e1, LOC685548, Alas2, Alpk3, Ptpn7, Rpl6, RT1-Da, Ccni, Minpp1, Rpsa, Kifc1, Mbd3, Tmed2, Prc1, Wbp2, Sars1, C1qb, Rsad2, Micos10, Dnase1l3, Stat2,
Srm, Rrp7a, Mag, Cks2, Foxa3, Cdc45, Trnt1, Scn4a, Ewsr1, Lyz2, Cdca8, Fam117a, Vps51, Cndp1, Pkib, Hipk1, C1qa, Rai14, C1qbp, Ibsp, Atosb, Ccna2, Khk, S100b, Hprt1,
Fcmr, Ppp1cc, Pkd2, Kcnn4, Cela1, Eif2s2, Tp53, C1qc, Popdc2, Katnbl1, Spc24, Tyrobp, Ly86, Spic, Nedd4l, RGD1563521, Hmbs, Pycard, Bnip3l, Cox5a, Unc93b1, Pilrb2l2, Cenpt, Smox, Ran,
S100a4, Pla2g1b, Cox7b, Ucp2, LOC366772, Sycn, Pld2, Sft2d1, Ndel1, Npc2, Fcna, Tacc3, Ypel4, Creg1, Hrg, Mkrn1, Nsun2, Tubb4b, Abtb1, H2az2, Cpeb4, Eif4a1, Ctss, Kcna2, Ifrd2,
Fam120a, Cpa1, Nudt21, Fcf1, Atp5mc1, Cdc25b, Ctsz, Faap24, Rnf10, Kgd4, Tubb5, Tprg1l, Furin, Vamp4, Rps15, Papss1, Nptxr, Smim14, Ghdc, ELA2, Prg2, Rrm1, Gpha2, Serpini2, Acp5,
Dapk1, Adra1b, LOC498277, Tmcc2, Atp5pb, Nxt1, Rbm3, Arf5, Cyb561a3, Slc40a1, Fbl, Incenp, Ap1s2, Dohh, Fcnb, Prph, Banf1, Irf9, Bola3, Lsp1, Hk1, Rps7-ps20, Pdia4, Sdhb, Ybx3,
Ppa1, Ca2, Dek, Trim28, Vcam1, Ppp4r3a, Rexo2, Gda, Inhbe, Prdx2, Syk, Tfrc, Stmn1, Amy2-ps2, Mmp14, Tln1, Ctla2a, Urod, Gata1, Dhrs11, Vps72, Jchain, Fech, Ubqln4, Fam174a,
Tln2, Tcp11l2, LOC685020, Hspe1, Nop53, Rfc3, Rack1, Cdv3l1, Kel, Pip5k1c, Cdh1, Cpb1, Pcna, Abcb6, Srd5a3, Nfe2, Cdk1, Gadd45a, Memo1, Rpl39, Isca1, Gclm, RT1-DMb, Lage3, Prdx1,
Ncapd2, Spcs3, Gypc, Bst1, Nedd8, Slpi, Blk, Anapc2, Cnp, Fcgr3a, Tpm4, Hemgn, Lcp1, Ldhal1, Gsta2, Src, Dusp2, Alad, Smad5, Cyp1a1, Trak2, Mpp1, Rps11, Asxl1, Atp5mc2,
Mrps5, Lyl1, Pck2, Tmem14c, H2ax, Cd37, Dctpp1, C1h19orf12, RGD1564906, Selenow, Prpsap2, Snx3, Cyb5a, Hmga2, Cdr2, Slc7a12, Baat, Ctbp1, Rhoa, Ptpn6, Bpgm, Dusp7, Cd74, Snrpb, Snx2,
Rpl10, Emb, Anp32e, Fen1, Stmp1, LOC120102456, Dnajc9, Clec4a3, Shmt2, Bzw1, Rpl10a, Asic3, Calm2, Ostf1, Cdkn2c, Gldc, Mgat3
